BRD-K30917841
Homo sapiens, Harmonizome dataset LINCS L1000 CMAP Chemical Perturbation Consensus Signatures

Set type: small molecule perturbation
Association: gene-small molecule associations by differential expression of gene following small molecule perturbation
Measurement: gene expression by L1000 assay

Increased expression (225):
AGL SNX7 ZNF395 SREK1IP1 DUSP22 ZNF430 ATP11B CLPX PLSCR4 CHN2 PTGDR2 VIL1 PCBP2 LY6H FABP6 SCAF11 SLC2A1 STAP2 SH3PXD2A SPAG7 ADGRE2 SLC3A1 PITX2 PCGF3 DIS3
DHDDS LHPP MAN1A2 KCNJ8 PTPRCAP FAIM THBS2 UNC5B ARID3A CCND1 KAT6B PPP1R11 RHO LEPROT NKX3-2 MMP12 SERPING1 DYSF CDX1 ELL DERA ATF1 MRPS18B KIF26B PYGM
ANGPTL2 TNFAIP6 RPP14 SRPK3 DLK1 PTP4A3 FANCI SPARC MAG MYL6B RYBP DCUN1D2 SULF1 LSM7 CHD9 LRRC2 MMP11 TZMP1 FPR2 RPL27A MOG ITFG1 SPRED2 CBX7 RPP38
PLCL1 DICER1 RFNG RAB31 KLHL9 SVIL JUP PTPRO NLRP3 ZKSCAN1 LAMC1 FAM50B TCF7 FCHO1 AQP9 FGFBP1 PRRG4 KCNJ2 APOL1 UBXN7 WNT5A VIP RPS24 COPE GREM1
LDLRAD4 OGFOD1 MYLK KLF7 CERT1 ZNF423 MEIS1 TLE5 FNDC3B MOK PFN2 RARA DDOST MCFD2 ERBB4 SLC10A3 FABP2 MYBPC2 RBX1 ACD PTRH2 STARD8 RTL8C HOXA4 RBMS1
MOBP SLC27A3 IMPG2 PAIP2B MTUS2 NAB2 UBE2J1 CAB39L GMEB1 AK4 PDCD5 PRTN3 VSNL1 MAK16 MAIP1 MEIS2 CEBPE RASA2 SLC2A6 P2RX1 IREB2 TRIT1 SLC26A2 EPB41L4B PRR16
CLIC2 CA4 ENTPD1 RING1 PRUNE2 ADAMTSL3 FAM174C ANKRD6 CASQ1 RNF13 GNL3L CLIP3 RASGRP2 JCAD PID1 MPHOSPH8 SLC2A5 LLGL2 C10orf95 KCNK5 MRPS22 SYNDIG1 WDR7 COL8A1 ACYP1
IL13RA1 CACTIN RAD50 YWHAH FNTA SEC23A ATP1B4 DENND1B ST18 CLC INTS3 CYP2D7 TREM1 DCAF6 COA7 UPK2 GPR88 SPOCK3 PSMD7 RXRG BCAS2 THRA DNAJC1 DENND5B PITPNM1
THY1 IFFO1 CALD1 TLN2 CDK14 FAM32A CDK4 FBN1 UBE3C MRPL46 MACIR ARHGAP22 DFFA PIBF1 FKBP14 SYK CPN1 HTRA1 EIF3I DMXL2 ROGDI SMARCE1 INHBC TASL PMAIP1

Decreased expression (242):
HLA-DMA APLP2 SEMA4F IRX5 HLA-DRB6 ATP6V0A4 WIF1 CHIA PLEKHB2 TSPYL1 EFNB3 GAD1 GABRG3 PRPS1L1 GALR1 DCLK1 GRIA4 RSAD1 SCAMP3 AKT1 FAT1 GPR143 KLHL25 VPS41 KAZALD1
GCNT3 FOXI1 BTRC ZPR1 DAP ANKRD40 KDM4D SMARCA4 AGMAT GPRC5C THAP9-AS1 TRAK2 SEPHS2 ZNF606 NDUFS6 PDK3 TRAPPC4 LOC283683 INSL4 EXT1 ERMP1 PTTG1IP SYT17 EMCN SEMA6D
FYN RAE1 RAMP3 BTG2-DT H2AP KYNU ROBO1 LIFR PARD6B DMBT1 LYPD1 ZNF419 COASY WAPL MLPH SOX5 TARP SLC39A8 LYPD3 CTPS2 RPL23AP32 ADAMTS9 ALDH3B2 KLRD1 GPD2
NEDD4L CTNS VKORC1 LACTB2 CALCOCO2 NECTIN2 BRINP2 ACAD8 ZNF460 AGFG1 HHIPL2 SLC30A9 SCGB1A1 PTGES MYO6 RANBP17 ARHGEF9 CEP164 RALGAPB PARP11 IL4 VIPAS39 MLANA NOVA1 KRT33B
TTC9 CLGN COX8A BABAM2 TMX2 FEZ1 NCAPD3 TYRP1 AKAP7 MUC5B ADGRG6 TOP2B LRIG1 CCDC7 TNFRSF10B BSCL2 SMS DEXI IL2 POMZP3 DCPS HLCS MCOLN3 ARNT2 ULBP1
GSPT1 BMPR2 FAM184A C3orf52 TM9SF2 ATP6V0E1 ARHGEF5 UBP1 ETF1 ZNF211 HOXC13 BLCAP B4GALT3 ADGRG2 ZNF318 DNA2 CIDEA NELL2 BCAN PIEZO2 CYP7B1 MUC1 PARG CCNJ TMC5
DUSP4 ZPBP BTBD18 SLC35A3 RETREG3 LINC00588 VWF CLN3 TUFM FBXW10B ACACA HLA-DQB2 CHAD MYBL1 RAB5IF FGD1 SH3BGRL3 PIGT TRIM62 FLRT1 LMAN2L ZNF862 SEMA5A PLA2G15 S100A3
ALOX15B HBB ATP6V0B GFOD3P TYR MICB COPS8 URGCP NXF2 CCND3 SERPINB6 MTMR10 MARCHF6 APH1B STXBP1 LCMT1 SAMM50 ST3GAL4 MKLN1 COG5 KDM4A SNF8 POU3F1 TNFRSF1B COBL
METTL9 ANK3 PRKX NTRK3 CDK5RAP1 SLC67A1 CCT6A KRTAP2-4 SVEP1 MEN1 PAQR3 CYFIP2 REPS2 TATDN2 PRKAA2 TSPAN1 TRAF2 PIGA STX6 GOLM1 LYZL6 P3H4 SLC45A2 H2AC13 CD8B
ZNF41 HEY1 CPD AHCYL2 PANK2 SPINK5 HEXB KIF5C PRKCZ NAAA GPRC5B ABCC2 CCNA2 RHOA ZNF764 KLRC3 AQP6
